# FOXP1 Up-Regulated Genes In Human Neural Cells GSE62718

Organism: Homo sapiens
Source: Enrichr library HDSigDB Human 2021
Set type: gene signatures collected for Huntington's disease research
Resource: https://www.hdinhd.org/

Genes (516):
FOSL2, MFAP5, ARHGAP20, TOGARAM2, OLFML3, KIFC3, SMOX, PAQR9, DACT1, CEACAM5, AP1S3, CPA4, TNS1, STRA6, ASIC4, CNTN2, ZBTB7C, VGF, NPTXR, TAGLN2, C1QL2, CAMKV, HS6ST2, MEF2C, USP53,
MYL12B, GEM, PTK2, MAPKAPK3, BUB1B-PAK6, PHLDB2, PDPN, FHDC1, SLC7A5, CNIH3, RAB3B, PAK6, SFN, HMCN2, LPIN1, DLK1, COL24A1, IL11, LFNG, AQP1, SMTN, TRH, CHRNA9, RAI14, SLC7A1,
NRP1, SELENOI, CLDN4, BACE2, PRKCB, NT5DC3, KRT80, FERMT1, HPRT1, GAP43, TMEM51, ARL4C, KCNE4, HOXB2, SLC2A1, FOXS1, PRKCD, MBP, RNF128, KCNN4, CRYBG1, NTSR1, CNR1, MLLT11, INSYN2A,
SEMA7A, FOXP1, KCNJ16, PAX8, KCNJ12, LGI2, DOCK5, TRABD2B, ME3, EPAS1, MRAP2, ADRA1A, SLC9A9, CHST2, LMNA, S100A2, IGFBP3, MELTF, FBXO32, GJB2, FBXO10, PTHLH, PRPH, MGST1, CEBPB,
PDZD7, PLCL1, TMEFF2, FHL2, PADI3, SPNS2, THRB, CYP1B1, SLC8A1, MCHR1, SYNJ2, CD34, MYH15, ADAMTS18, PSG8, TRAF1, PSG6, B4GALT5, NOCT, CAPN6, SH3PXD2A, TWF2, RRAD, CYB5R2, S100A16,
IGFBP5, PLA2G7, CCDC80, C1QL4, MET, CMTM7, ISLR2, GDF5, TNFSF4, E2F8, GBE1, CLCF1, ATP2B4, HBEGF, GCH1, S100A4, PLAUR, CEACAM1, CD68, LOXL1, MID1, PAK3, RNF112, GPR50, ABR,
BAG3, SMAGP, NFASC, HPCAL1, POLQ, KCNMA1, SCUBE1, EPB41L4B, JPH1, APOL2, CHST1, CPXM2, SYNPO2L, PRKCE, NCAM1, PNP, CAMK4, AK4, TCEAL9, BASP1, GRK3, PGBD5, PLS1, BACH2, ALCAM,
ASXL3, ITGA3, ADGRG6, DNMT3B, SH2B3, CELF3, MYO1B, CRH, RHOU, CEACAM7, ARHGAP26, SNAI2, ITK, PADI2, IL4R, SP140L, PDGFB, OGFRL1, PLEKHA6, OSBPL3, MREG, PDP1, PCDH1, WNT7B, CBLN1,
TMEM132E, CSPG4, ECE1, KIAA0040, DRP2, KCNJ18, MT3, RASD2, ZNF185, CPLX2, TAGLN3, RGS5, PCSK6, AMBN, MT2A, HAS3, FGF5, OLFML2B, ADCYAP1R1, VXN, CREB3L1, MICAL2, SEMG2, HIVEP3, STARD8,
KDR, GPRC5A, FRMD4A, SACK1G, RCAN2, ECSCR, NOS1AP, TIPE3, MATN3, ANKRD1, RIPOR2, GABBR1, LOXL4, APLN, CHRDL1, FOSL1, VWA3B, ADAMTS9, TNC, TUBA8, PFKP, NDRG1, SNCB, PTGS2, VSNL1,
TH, SERPINB8, VSTM2L, SPSB1, STXBP5L, SEMG1, S100A3, WNK4, NIBAN1, SOX13, LIF, NOS1, DUSP10, PTCHD1, RASEF, ANK3, ADAMTS4, RASSF8, PSG1, LGR6, LDB2, CACNA1A, FRMPD3, AK4P3, CEMIP2,
INPP5D, FBLIM1, GRHL3, MCTP2, DHH, CAMK2N1, LYPD6B, PLEKHG5, ECM1, P4HA2, PXN, RGS8, PPARGC1A, VASH2, PIRT, DDN, RAPGEF5, NT5E, LOX, EGF, TSPAN13, COL1A2, MARCHF4, VEGFC, PERP,
MYCL, PSG4, ADAMTS15, RIN1, NIBAN2, GALNT15, SBSPON, PLAU, TRIB1, TNS2, OAF, NPS, OGDHL, PLA2G4A, VIPR1, ITGA5, STC2, RGS16, PSG9, BTG1, LIN28A, PTPRN, DUSP5, SLC35E4, DGKD,
KCNQ3, GATA6, COL7A1, SLC31A2, GAB3, VSIG8, TMEM229B, MMP1, ACSL4, DENND2A, KCNA3, AHNAK2, ANPEP, AFAP1L2, NSG1, DPF3, LCT, EDN3, BIN1, CLEC18C, CLDN1, NPC1L1, ELOVL6, PAQR3, CNTN6,
TNFAIP2, CD274, CFAP45, ETNK2, STEAP3, PDE8B, PLCB2, NGFR, GPAT3, PTGES, BZW2, IRX3, PDE1C, NR3C1, MMP15, SP140, EGFLAM, B3GNT2, GBP2, GBP3, LRRC15, TIAM1, CHI3L1, MT1X, COL22A1,
SULF2, DNER, SCG2, NTRK2, MALT1, ENOX1, KRT18, CNTN1, ARAP3, PRELID2, GFRA1, CXCL14, STC1, GBP1, LRRN4CL, PSG7, HIF1A, RGS4, S100A10, SEZ6, SLC35F2, FMN1, TIMP3, ADGRL4, NEDD4,
SDC1, TGFBI, AKAP12, MYCLP1, ENC1, DSG2, ZDHHC13, SH3RF2, CXCR4, ANTXR2, NECTIN1, PCDH19, MYBPC1, TMCC3, PCP4, CEACAM6, ARRB1, POU2F3, ADRA1B, DUSP23, SLC1A1, NRGN, ST8SIA2, CRABP2, COQ8A,
SLFN5, AHNAK, APLNR, PLB1, DNAH11, ST6GAL1, CSMD2, DPP4, CCND1, NHSL2, CYSLTR2, PALM2AKAP2, FOXE1, HOMER2, CLEC18B, RPS6KA1, CORO2B, SYT6, APOL1, DCBLD2, PCDHGC5, CD86, TMEM200A, RFFL, RAD51D,
TIE1, PAPSS2, HES2, DDIT4L, PDK1, LRP8, FCRL6, PKIB, LNX1, ESPN, HK2, SYTL3, SERPINE1, ATP10B, CDH6, SRPX, CTNNAL1, BNC2, KIRREL3, LSP1, PITPNM2, EMILIN2, IQSEC2, MYL12A, IQSEC3,
HAP1, OSBP2, TENM2, GALNT6, KIFAP3, CLEC18A, RNF152, DAB2, C2CD2, POU3F1, PCK1, DAPL1, S100A6, RGMB, EHBP1, NABP1, TGM2, SEL1L3, GPR158, XYLB, MAMLD1, EPB41L2, TMTC1, ASB2, TNFRSF25,
SOX3, CLSTN2, ACTR3B, SPP1, ADAMTSL1, GABRA4, PSG3, ELK3, ABCB9, ESYT3, CLMP, FAM43A, HMGA2, RASGRP1, PITPNM3, TOX2

Study: GSE62718
